Organism: Mus musculus
Source: Enrichr library RNAseq Automatic GEO Signatures Mouse
Set type: genes differentially expressed between conditions of a GEO RNA-seq study

Up-regulated or higher (250):
Tgfb1i1, Frzb, Ogfrl1, Fam135a, Crat, Ppp1r8, Stat1, Gpc6, Unc13b, Ctxnd1, Ednra, Chpf, Bad, Hes1, Lbh, Adamtsl2, Scpep1, Robo1, Nqo1, Gpr137, Cd48, Zfp39, Cxcl10, Ndn, H2-Eb1,
Abhd2, Ntrk2, Cd34, Susd2, Cyp3a25, Ptgfrn, Htra1, Col6a1, Trem2, Scd2, Tasor2, Pcsk5, Ampd1, Taf1d, Clip2, Pcdh17, Wls, Adra2b, Elapor1, Cdon, Ttll1, Epha7, Cyfip2, Plxdc2, Bcl9,
Plac9, Fras1, Suox, Gm29609, Klk1b4, Plk2, As3mt, Tnfrsf21, Set, Gata6, Carinh, Col5a2, Ddr2, Tcf24, Rerg, Prdm1, Dennd2a, Col6a2, Spry1, Maob, Cygb, Abcd2, Trim80, Fam43a, Lclat1,
Slco2a1, Pard3b, Cd53, Fbln2, Hba-a1, Keap1, Wdr89, Col14a1, Irf1, Col1a1, St8sia4, Col25a1, Ifi27, Paqr8, Whamm, Armcx5, Atp1b2, Flna, Myof, Ntn1, Rfx5, Cd8a, Gdf10, Dact2, Ccr2,
Zbtb7c, Fhod3, Far1, Parvb, Cyp17a1, Tmem98, Slco1a4, Tgif1, Ngf, Efcab12, Sdc1, Agt, Foxp4, Abcc9, Tmem164, Ddc, Tfap4, Prickle2, Fhl1, Sult5a1, Mfng, Hk2, Adgrl2, Myo5a, Pmepa1,
Gm45062, Paqr4, Colec11, Efna1, Fbn1, Myo7a, Hlx, Samd9l, Frmd4b, 2610524H06Rik, Nin, Pcolce, Pygb, Cadm3, Bgn, Lama1, Pam, Mrc2, Ugt3a1, Slc38a7, Nelfa, Ttyh1, H2-Q4, Sod3, Tbx2,
Sparc, Borcs7, Ifi27l2b, R3hdml, Ckap4, Serpinh1, Sox4, Cyp3a59, Tbx20, Arhgef6, Slc16a6, Fyn, Ccdc80, LHFP, Gng2, Gria3, Thbs2, Nt5dc2, Nipal1, Abca3, Impact, Fgfr1, Plvap, Dcn, Marveld3,
Igsf10, AW011738, Nlrc3, Lamb1, Mcm5, Lig1, Gaa, Myo1d, Gsn, Igf1, Nfil3, Emp1, Dzank1, Tgm2, Gcnt1, Robo4, Treh, Pfkp, Pcdhgc3, Adap1, Fignl1, Prelp, Obp2a, S1pr5, Disp2,
Unc5b, Afap1, Adcy3, Elovl2, Fam81a, Sstr2, Pde7b, Egfem1, Gas2, Atp6v0d2, Prmt2, Rap1gap2, Pop1, Atp8b2, Zfp763, Adcyap1r1, H2-Q10, Septin5, Noxo1, Ppm1l, Lmna, Il17rb, Gipc1, Sox9, Adgrl3,
Ecm1, Plcl2, Ppa1, Vim, Pdgfra, Cercam, Prkab1, Map1s, Emp2, Dusp10, Rps6ka4, Plcb3, Nrxn1, Gk, H2-Ab1, Matn2, Ugdh, Zfp760, Cysltr1, Pkm, Pde3a, Marcksl1, Sphk1, Mmgt2, Adora1

Down-regulated or lower (250):
Ppp1r10 Mup-ps16 Tmem14a Tsc22d2 Bach1 Gna14 Vnn3 Pon1 Ccdc107 Pkdcc B3galnt1 Nmral1 Ier3ip1 Mras Gstp1 Trmt112-ps2 Foxa1 Rnf126 Ces1g Slc25a17 Adh7 Fbxl22 Lrrfip2 Zfp738 Fgd6
Trappc3 Zbtb16 Ift20 Lin9 Cyp2c54 1600012H06Rik Gm10053 Mycl Depdc7 Mup-ps13 Slc33a1 Proca1 Fam107b Mup-ps14 Bbs10 Uvrag Mpp4 Mup16 Irf2bpl Cd72 Gm15746 B3gnt2 Rnf169 Cfap20dc RP23-121M22.6
Zfand4 Slc16a11 Gm7694 Ralgapa2 Lipc Mmadhc Zcchc2 Akr1b1 Sox5 Cpsf4l Slc25a33 Lrig1 Rsph3b Akr1c6 Nt5c Gna12 Gramd1c Hhex Lima1 Rrh Ston2 Nbeal1 Ca3 Gm1818 Kctd6
Aldh1a1 Slc27a2 Gm16042 Dct Akr1c20 Actr6 Smpd3 Lemd3 NAT6 Arid4b Emc6 Gng12 Rnf19b Slc17a8 Sack1g Lmf1 Shf Ltbr Acox3 Ugt2b36 Hdhd2 Tiparp Apom Tgfbr2 Bcl2l2
Stimate Slc22a7 Met Prdm2 Clmn Elmod3 Pank1 Ep300 GM20390 Mup2 Rbm15 Ada RP23-220F20.2 Rnf113a1 Card10 Hsd17b11 Trib1 Arl6ip6 Rtn4ip1 Slc16a10 Tpd52l1 Habp4 Ercc6l2 Grem2 Esrra
Garem1 Depdc5 Zc2hc1c Tmt1a Ca1 Tshz1 Usp49 H13 Amy1 Dmac2 Psd3 Jade2 Stard3 Serpina12 Tgfa Hmox2 Cyp4a12a Acnat2 Tstd1 Lims2 Rarres1 Ccdc88b Pycr3 Ank Cd163
Itch Slc13a3 Kat2b Crygn Foxp2 Slc41a1 Slc39a4 Dmgdh 4921524J17Rik Lurap1l Rpl35a Khk Traf4 Ankra2 Ihh Ssna1 Dgkd Cby1 Slc10a1 Cped1 Sertad3 Map3k5 Gm10762 Slc7a6os Mme
Extl1 Tacc2 Fra10ac1 Cd207 Wwtr1 Pon3 F13b Rnpep AIM1 Cyp26c1 Auh Gm20523 Lmcd1 Metap1d 2200002D01Rik Hira Aff1 Palmd Syne2 Cyp1a2 Dusp14 Pam16l Zfp653 Trmt112 Rpl10a
Pygl Cnmd Plekhg6 Fam184a Nat8 F3 Diaph2 Capn8 Ugt1a7c Prdx5 Nox4 Chad Polb Rpl22l1 Lhx6 Ap3s1 Rplp0 Nat8f1 Ppp1r1b Anapc16 Lcor Smcr8 Pals1 Nuak1 Immp2l
Fam185a Nxpe2 Lrrc57 Pik3cb Dnajc22 Gm18190 Zfp954 Ulk1 C5ar1 Gpx1 Ccdc85b Zswim5 Rps4l Ugt1a9 Nat8f5 Ugp2 Susd4 Csrnp1 Zfhx3 Abca8a Gpr108 Sult2a8 Snhg16 Hyal2 Gprin3

Gene set: Facilitates Quantitative E4Bp4 Overexpressed GSE150835 1
Study: GSE150835
